Organism: Mus musculus
Source: Enrichr library RummaGEO DrugPerturbations 2025
Set type: genes differentially expressed after treatment with a drug or compound
Resource: https://rummageo.com/

Up-regulated or higher (375):
Chaf1b, Lemd1, Tpmt, Bcl3, Tie1, Dsc1, Ppp1r16a, Psmd7, Wdr83, Trip4, Arl6ip4, Ngdn, Slc13a2, Tmem102, Agl, Ppef1, Grhpr, Dpagt1, Ccdc24, Zfp445, Aqp7, Lamp5, Mrnip, Gphb5, Mab21l3,
Rusf1, Moxd1, Foxa1, Vav1, Scand1, Gar1, Fibp, Kbtbd12, Catsperd, Alg3, Atp6v0a1, Inhba, Relb, Npdc1, Meig1, Podn, Ugdh, Slc15a5, Npnt, Padi2, Creld1, Dapk2, Mapk15, Samd1, Lrig1,
Fam110c, Cdh9, Gemin6, AU040320, Pigq, Lrrc28, Clcf1, E2f6, St3gal1, Cpne8, Rexo2, Lrg1, Rhbdf2, Grep1, Or4q3, Dusp8, Pik3r2, Gas7, Grk6, Rusc1, CES3, Smpd3, Cacfd1, Bmp8b, Nelfe,
Plod3, Rgs3, Tmem125, Pop5, Tmem214, Nadk, Atg16l2, Ppox, Ilk, Myo15b, Tnfrsf12a, Tnk2, Stat2, Chi3l1, Elovl1, Smpd2, Map2k2, Sgpl1, Hp, Rhbdd2, Usf1, Cdh15, Tmem184b, Fst, Trim11,
Gpx4, Aox1, Tmem259, Larp1b, Igflr1, Slc6a8, Rbck1, Atp6v0e, Lhx6, Elovl3, Cdk18, Gfus, Thap3, Ap1g2, Arl8a, Fmn2, Cd14, Actc1, Agtpbp1, Glrx, Adamtsl1, Apobec1, Atp2b2, Gas2l1, Sertm1,
Pik3cb, Col27a1, Jun, Pdia5, Tbx10, Mmp24, Exosc8, Ogfod2, Duoxa1, Pard3b, Sh3bp2, Klhl1, Smim45, Enpp6, Slc35a2, Polr3gl, C8a, Irak1, Ppp1r1b, Aldoa, Psmd8, Lamtor1, Sycp2l, Prg4, Ccr2,
Cc2d1b, Lrrfip2, Tsku, Rgs7, Sorcs3, Eepd1, Nebl, Lrrtm2, Nrg1, Atr, Alas2, Mmp9, Tmem219, Tmem117, Tomt, Khk, Rpusd3, Gna14, Slc23a2, Mfsd11, Adgrg2, Mad1l1, Tmprss4, Them5, Nkx3-1,
Abcc4, Adam11, Pomc, Uimc1, Osgin1, Pnliprp1, Fitm1, Apoa4, Usp20, Aaas, Macroh2a1, Gpr88, Psmc4, Cib3, Tex36, Dcx, Gadd45b, Bicd1, Slc39a13, Map7d1, Etfbkmt, Dap3, Tsen54, Fam110a, Spmip1,
Wbp1, Bik, Tnfaip2, Snx24, Ctsg, Mboat1, C6, Mefv, Trafd1, Alkbh6, Ano8, Tmem71, Tcirg1, Adrm1, Tc2n, Asmt, Erc2, Pin4, Scg2, Coro1a, Gnb3, Tmem82, Mapre3, Prkar2b, Fes,
Oxt, Cnmd, Prpf19, Tmeff2, Vmp1, Fpr2, Mrps12, Kcnj2, Ap1s3, Zfp687, Eno3, Sidt1, Omp, Scn5a, Pla2g6, Tdg, Ncam2, Trpv2, Nalf2, Slc37a1, Ifi35, Prr13, Ptpro, Fam171a1, Uhrf1,
Qrfp, Metap2, Tmem234, Kcnj3, Caskin2, Tarbp2, Adgrv1, Asrgl1, Sumf2, Lcn2, Ms4a4a, Tfr2, Bak1, Arhgap36, Tmprss7, Ggta1, Sel1l3, Cox19, Ttc39c, Ptges, Pak6, Eomes, Pi15, Stap2, Fndc5,
Ripk3, Itih6, Lgals3, Ptch2, Mapkapk5, Cltb, Ldhd, Xbp1, Dio1, Src, Tle3, Dgat1, Nudt13, Hmces, Rims2, Slc6a9, Pef1, Tfcp2l1, Rp9, Osbpl3, Slc26a6, Ttc39a, Fyb2, Als2cl, Fkbp8,
Zfp513, Nox4, Jund, P2rx4, Gdf15, Avpr1b, Rpl29, Prss8, Xirp1, Fzd10, Pxylp1, Lama3, Tssc4, Cp, Galnt15, Csk, Capn8, Tcaim, Ikbke, Ctdnep1, Mindy1, Slc37a4, Mterf4, Gck, Inf2,
Tmem271rt, Msto1, Tlr1, Zfp821, Clec3b, Trip6, Six5, Commd4, Asb9, Epn1, Capns1, Mib2, Dtnb, Trip10, Abcc3, Fbl, Col16a1, Pdlim7, Slc17a8, Rab24, HLA-DMB, Syt14, Caps2, Aggf1, Phf21b,
Ftsj3, Timp1, Cdk11b, Amn1, Slc49a3, Nedd9, Nup205, Lratd1, Smarca2, Hmg20b, Rasgrp1, Sdr39u1, Ehmt2, Npepps, Hcn2, Gmds, Rarres1, Abhd5, Nprl2, Psmd4, Fez2, Zbtb42, Ntan1, Rab40c, Cks1b

Down-regulated or lower (463):
A1bg, Abca9, Abcd2, Abi1, Abitram, Acap2, Acss3, Adamts6, Adcy9, Adgra2, Adgrl4, Afp, Agfg1, Ago2, Ago3, Ahctf1, Akap11, Ank2, Ankrd13c, Ankrd39, Ankrd55, Anks6, Ap1s2, Ap5m1, Apc,
Aqp1, Arap2, Arhgap29, Arhgef37, Ark2n, Arl5b, Arrb1, Arrdc4, Atl2, Atosa, Atxn3, Bag2, Bcor, Bltp3b, Bmp10, Bmp2, Bmp2k, Bmp6, Bmper, C1qtnf1, Cacnb4, Capn3, Caprin2, Carf, Casp8ap2,
Cbx5, Ccp110, Cd247, Cd300lg, Cdc23, Cdc73, Cdon, Cercam, Cerkl, Chd1, Chml, Chrna9, Chst15, Chst7, Clec1a, Clec4g, Cog5, Col13a1, Cpeb2, Cpeb4, Cpm, Cpsf6, Crebzf, Crlf3, Crybg3,
Cstf2, Ctdspl2, Cxcl12, Cyb5d1, D130043K22Rik, Daam2, Dach1, Dapk1, Dcaf17, Dcp1a, Ddr2, Dennd4c, Dennd5b, Dgke, Dhx15, Dlg1, Dlx4, Dmd, Dmxl1, Dna2, Dnase1l3, Dnm1l, Eeig1, Ehbp1, Elavl1,
Elmo1, Eng, Entrep1, Hlf, Epha1, Esr1, Ets1, Evc2, Exoc5, Exph5, F8, Fam117a, Fam117b, Fam13a, Fam171a2, Fam89a, Fancm, Fat4, Fer1l6, Fermt2, Fgfbp3, Fhad1, Fhip2a, Fign, Fip1l1,
Flt1, Flt4, Fmnl3, Fmo1, Fmo2, Fmo3, Fmr1, Fnip1, Foxo3, Fras1, Fsbp, Fubp1, Gapdhs, Garre1, Gatm, Gcc1, Gcnt2, Gemin2, Gja1, Gls, Glud1, Glyctk, Gmfb, Gnb1l, Gnl3l,
Gnpda1, Gnpda2, Gpalpp1, Gpm6b, Greb1l, Grik3, Grpel2, Gtf3c3, Gucy1b1, Guf1, Hace1, Hao2, Hbs1l, Hccs, Hcfc2, Hecw2, Heg1, Hip1r, Hjurp, Hmcn2, Hnrnpu, Homer1, Homer2, Hook1, Hook3,
Hpd, Hps3, Hsf2, Hspa1l, Hspg2, Igsf10, Igsf3, Ikbip, Il17rd, Il27ra, Il6ra, Impg2, Inhbe, Insl6, Ints10, Ints12, Ints6, Irak1bp1, Irs1, Itga6, Jade3, Jam2, Jrkl, Kank1, Kansl1l,
Kcnb1, Kcne2, Kcnj15, Kcnrg, Kctd12, Kdm6a, Kdr, KIAA1217, Klb, Klf2, Klf3, Klhl13, Klhl42, Kpna4, Lats2, Lbh, Ldlrad3, Lgr5, Lhfpl2, Lhpp, Lmo7, Loxl4, Lratd2, Lrrc34, Lrrc4c,
Ltbp4, Luc7l3, Lztfl1, Macf1, Magi3, Map3k2, Map3k3, Gck, Marchf7, Mars2, Mat1a, Matn2, Mcc, Mdc1, Mef2a, Megf11, Hgf, Mettl4, Mga, Mib1, Mideas, Mindy4b-ps, Morn5, Mrc1, Mroh9,
Mrpl3, Msi2, Mtcp1, Mynn, Mysm1, Nherf2, Nhlrc2, Nipal1, Notch1, Npr3, Nr1i3, Nrg2, Nsun6, Nufip2, Nup153, Oat, Oit3, Olfm1, Onecut2, Ooep, Osbpl11, Osbpl5, Otud4, P2ry4, Padi4,
Pbx1, Pcdha6, Pcgf3, Pcnx1, Pcp4l1, Pde3a, Pdgfra, Pdha2, Pds5b, Peak1, Phactr2, Phldb2, Piezo2, Pign, Pik3r1, Plaat3, Plag1, Plagl2, Plce1, Plekhb2, Plpp1, Plpp3, Plppr1, Plxdc1, Plxna1,
Plxnb1, Plxnc1, Pm20d2, Pmf1, Pou2f1, Ppm1f, Ppm1k, Ppp1r3c, Prdm10, Prelid3b, Prex2, Prickle1, Prkab1, Prlr, Prodh2, Prox1, Prrt2, Ptbp2, Ptpdc1, Ptprb, Ptprm, Ptpru, Pus10, Pwwp2b, Pxn,
Pygo1, Rab27a, Rab36, Rasal2, Rb1, Rbm27, Rbm41, Rbpj, Rcor1, Rdh16, Relch, Rev3l, Rfx4, Rimklb, Rlbp1, Rnf152, Rnf170, Rnf217, Rnf38, Rnf6, Rnpc3, Robo1, Ror1, Rps6ka3, Sall1,
Sash1, Selp, Senp5, Sepsecs, Septin3, Serpine3, Sf3b1, Sgsm1, Shank2, Shld2, Shmt1, Shprh, Shroom4, Ski, Slc10a5, Slc16a4, Slc16a5, Slc1a2, Slc25a22, Slc25a36, Slc29a1, Slc39a2, Slc60a1, Smad2, Smad5,
Smad6, Smad7, Snap23, Snrnp48, Snx18, Spag9, Spata2l, Spata9, Spred1, Sptb, Spty2d1, Stk17b, Strn, Stxbp1, Styx, Sybu, Syde2, Syncrip, Syne1, Syne2, Sytl4, Taf7, Tasor, Tbc1d12, Tbc1d23,
Tek, Tent5a, Tent5c, Tet2, Thbd, Tjp1, Tlk1, Tln2, Tmem239, Tom1, Top2b, Tram2, Trdmt1, Trim13, Trim15, Trim23, Trim24, Trim33, Trmt13, Trpm7, Tspan7, Ttc14, Ttc39b, Tti2, Ttll13,
Tug1, Tut4, Tyw3, Usp45, Usp48, Usp8, Vegfa, Veph1, Vps26b, Washc4, Wdr86, Wipf3, Wnt2, Xiap, Ythdf3, Zbtb26, Zbtb33, Zbtb39, Zbtb41, Zc3h12c, Zfp322a, Zfp42, Zfp516, Zfp518a, Zfp62,
Zfp638, Zfp654, Zfp672, Zfp704, Zg16, Zkscan8, ZNF174, ZNF292, ZNF395, ZNF397, ZNF606, ZNF804B, Zranb2

Set: GSE248858 5 V 0 TCPOBOP MOUSE
Study: GSE248858
